Organism: Homo sapiens
Source: Enrichr library Diabetes Perturbations GEO 2022
Set type: genes differentially expressed in disease samples or models against controls
Resource: https://appyters.maayanlab.cloud/#/Gene_Expression_T2D_Signatures

Up-regulated or higher (169):
SOX30, TDO2, TAS2R20, GOLGA6L22, MAP3K15, CELF6, FSCN3, ZNF676, TBC1D3L, CCDC184, SLC38A11, EPYC, PRSS51, KERA, PTH2R, ZNF177, UPK3B, FMO3, HES4, ZIC4, APOF, PCYT1B, CLEC12A, PRDM16, CDC45,
SELL, MMP27, PSD2, RSAD2, CRYGN, FRMPD2, GCG, GABRA4, RUMY2, GPR183, TLDC2, CYP3A7-CYP3A51P, GSTT2, VAV3, KCNMB1, TBC1D3, ST8SIA4, CCL7, CRIPTO3, HAAO, SNTN, ADARB2, ABCB5, ALDH1A1, TMEM40,
GLYATL2, CLIC5, ARMC12, TAS1R3, B3GALT1, MUSK, PCDH17, ALDOB, TNFSF15, PTGDR, ST8SIA6, CDH5, TRIM55, CAPN14, ADGRD2, SLC35G5, TRIM6-TRIM34, SLC38A3, CORO7-PAM16, PTPN7, VCAM1, ARHGDIG, TP53TG5, FGF12, MC1R,
STAB2, TMEM176B, CNTNAP4, SUPT20HL1, CPO, CYP2D6, CCDC152, KCNB2, PROX1, IFI44L, KANK4, CTAGE4, ARHGEF38, SIK1, ANKRD18A, SCN2B, SYTL5, MYH4, CXCL12, BCL11B, C3AR1, CHI3L1, DNAJB13, CFAP52, IFNW1,
F2RL3, CD34, SMC1B, ZNF816-ZNF321P, KRTAP2-3, TFEC, GALNT15, GRIK5, CFAP184, CAPNS2, PTN, ACSM2A, ZGLP1, TM4SF20, ESRRG, SLC15A1, PLGLB2, IL1R2, GALNT8, BMP3, SOX7, SLC22A1, DSC2, GAS2, FAM229A,
PRRT2, UPB1, ZNF80, LRRC25, SLC6A14, PRL, SLC12A1, SPDYE6, LRRC70, ZACN, RAB27B, EGR3, ETV4, RCSD1, RARRES1, TFAP2A, SLC15A5, CLEC18B, CIDEB, SHOX, STMN4, SMIM17, HYAL4, VSTM2L, C4B,
LCNL1, LY86, SPINK6, TNFSF10, WDR72, MGAT4C, DIRAS3, DEPDC4, PCDHA2, SYN1, MUC17, MRLN, PEX5L, SLC35F1, CCL13, VEGFD, SFTPC, SLC9C1, ACKR4

Down-regulated or lower (207):
MAPT, RTN4RL1, FOSB, CIDEA, MOGAT1, LVRN, MLIP, FABP4, ABCG1, MGAT3, AOC3, HCAR3, EOMES, RAB20, KLF15, SCN4B, SEMA3G, SLC25A18, STON1-GTF2A1L, LIMS3, NPIPB6, GRHL1, TM7SF2, GPD1, PNMA6A,
GOLGA6C, SLC10A6, PNPLA2, RHEBL1, CACNA1E, NXNL1, CXCR5, PLIN4, SAA2, ADORA2A, FABP3, AGBL1, AQP3, SH2D1B, SPDYE2B, CDHR1, GLDN, RNF125, FABP5, SLC29A4, CD14, ALDH1L1, PRKAR2B, AQP7, RASD1,
MGAT4A, DMRT3, NEDD8-MDP1, GOLGA6L1, FCN2, KLB, SGK2, MRAP, PPP1R1B, PFKFB1, PLEKHG6, NSDHL, KCNB1, GPR19, CFAP57, PLA2G2A, APOC1, BCLAF1P2, GRIN2B, CKMT1A, HAVCR1, NLGN4X, PLEKHA7, CALCRL, PALMD,
ADAMTS18, SHMT1, HNF4A, THRSP, RXRG, USP17L23, MYZAP, PAX5, PRG4, GOLGA8H, SPATA31F1, ADCY5, STX11, COL5A3, KRT81, PDK4, PDZD2, KRT79, ANO5, LPCAT3, ROBO2, HAVCR2, CITED1, PDE3B, PDZD4,
KLHL25, CPT1B, F5, AADAC, PM20D1, SLC27A3, MEST, ADIPOQ, ADAMTS9, NNAT, ASPNAT, KCNK3, CEMP1, TMPRSS5, CSAD, SPRY1, CYP4F12, CD96, OASL, ANKRD53, ZDHHC11, LAIR1, PPP1R1A, UCP2, PCK1,
G0S2, AOC2, THEM5, ELOVL3, MYOZ1, ADRA1A, HPR, DIO2, ITIH5, ST20-MTHFS, CCSER1, SH2D3C, SCN4A, POC1B-GALNT4, EEF1A2, AGPAT2, SAA1, FCHO1, RBP4, HPSE2, EFNA1, SRCIN1, PLIN1, ANGPTL4, TMEM132C,
AVPR1A, CDH12, GTF2H2C, TNMD, ADAMTS15, LRRC8B, CSF2RA, KCNIP2, HP, CA3, RDH5, RGPD2, ADGRG4, STOX1, ITIH1, LPL, MLXIPL, BBOX1, CEBPA, NWD2, GLIS1, FGR, FLVCR2, GPR37, CKMT1B,
CKMT2, PKP2, NR1H3, DTX4, PAQR9, LGALS12, PDE1B, EIF3CL, ACSL1, ZNF233, CYP3A7, SLC5A10, HADH, RTN1, SCGN, STON1, CIDEC, LGI4, DGAT2, HCAR2, ADH4, LIPE, ACOT6, IL1B, CALB2,
TBC1D3C, SHANK3, TNFSF14, GCOM1, ICA1, ACACB, KCNQ3

Gene set: GSE115421 Rosiglitazone P5 Hs Adipocytes
Study: GSE115421
